CPC004 A375 6H-brazilin-10.0
Homo sapiens, Enrichr library LINCS L1000 Chem Pert

Set type: genes differentially expressed after treatment with a drug or compound
Resource: https://clue.io/

Up-regulated or higher (146):
- ARHGAP28 (Rho GTPase activating protein 28)
- CDH3 (cadherin 3)
- KIF5C (kinesin family member 5C)
- CHD8 (chromodomain helicase DNA binding protein 8)
- SMNDC1 (survival motor neuron domain containing 1)
- CAT (catalase)
- RHOV (ras homolog family member V)
- JPT2 (Jupiter microtubule associated homolog 2)
- PRCP (prolylcarboxypeptidase)
- FBXL12 (F-box and leucine rich repeat protein 12)
- CFH (complement factor H)
- ZC3H7B (zinc finger CCCH-type containing 7B)
- PHGDH (phosphoglycerate dehydrogenase)
- AURKA (aurora kinase A)
- ELAC2 (elaC ribonuclease Z 2)
- HNF4G (hepatocyte nuclear factor 4 gamma)
- NREP (neuronal regeneration related protein)
- DICER1 (dicer 1, ribonuclease III)
- PRX (periaxin)
- ERG (ETS transcription factor ERG)
- IGHM (immunoglobulin heavy constant mu)
- ZNF586 (zinc finger protein 586)
- CA4 (carbonic anhydrase 4)
- LAP3 (leucine aminopeptidase 3)
- HGD (homogentisate 1,2-dioxygenase)
- CCND1 (cyclin D1)
- ABCA4 (ATP binding cassette subfamily A member 4)
- HEMK1 (HemK methyltransferase 1, mitochondrial release factors N(5)-glutamine)
- MELK (maternal embryonic leucine zipper kinase)
- AQP1 (aquaporin 1 (Colton blood group))
- NPEPL1 (aminopeptidase like 1)
- AKR1A1 (aldo-keto reductase family 1 member A1)
- RREB1 (ras responsive element binding protein 1)
- HLF (HLF transcription factor, PAR bZIP family member)
- ENSA (endosulfine alpha)
- EPOR (erythropoietin receptor)
- ACO2 (aconitase 2)
- ACTL8 (actin like 8)
- ANGPTL2 (angiopoietin like 2)
- CACNG4 (calcium voltage-gated channel auxiliary subunit gamma 4)
- COIL (coilin)
- PLCB3 (phospholipase C beta 3)
- MTERF3 (mitochondrial transcription termination factor 3)
- ARHGAP35 (Rho GTPase activating protein 35)
- PRAF2 (PRA1 domain family member 2)
- ZNF512B (zinc finger protein 512B)
- CYP51A1 (cytochrome P450 family 51 subfamily A member 1)
- FAIM (Fas apoptotic inhibitory molecule)
- AK2 (adenylate kinase 2)
- C11orf71 (chromosome 11 open reading frame 71)
- ADH5 (alcohol dehydrogenase 5 (class III), chi polypeptide)
- MNAT1 (MNAT1 component of CDK activating kinase)
- ATP1A1 (ATPase Na+/K+ transporting subunit alpha 1)
- DSG2 (desmoglein 2)
- DNAI2 (dynein axonemal intermediate chain 2)
- CHD7 (chromodomain helicase DNA binding protein 7)
- DGCR11 (DiGeorge syndrome critical region gene 11)
- IGFBP1 (insulin like growth factor binding protein 1)
- PKP3 (plakophilin 3)
- PLCE1 (phospholipase C epsilon 1)
- NOSIP (nitric oxide synthase interacting protein)
- HSD17B11 (hydroxysteroid 17-beta dehydrogenase 11)
- MIA2 (MIA SH3 domain ER export factor 2)
- BCLAF1 (BCL2 associated transcription factor 1)
- APEH (acylaminoacyl-peptide hydrolase)
- OR10H2 (olfactory receptor family 10 subfamily H member 2)
- GNA15 (G protein subunit alpha 15)
- HDGFL3 (HDGF like 3)
- NUDT7 (nudix hydrolase 7)
- AASS (aminoadipate-semialdehyde synthase)
- COPZ2 (coat protein complex I subunit zeta 2)
- CCL25 (C-C motif chemokine ligand 25)
- AP2S1 (adaptor related protein complex 2 subunit sigma 1)
- ESR1 (estrogen receptor 1)
- RPA1 (replication protein A1)
- GPR107 (G protein-coupled receptor 107)
- FOXC2 (forkhead box C2)
- ANKRA2 (ankyrin repeat family A member 2)
- BCL2L14 (BCL2 like 14)
- CNMD (chondromodulin)
- ICOS (inducible T cell costimulator)
- CLU (clusterin)
- DPM2 (dolichyl-phosphate mannosyltransferase subunit 2, regulatory)
- CCDC25 (coiled-coil domain containing 25)
- EPB41L2 (erythrocyte membrane protein band 4.1 like 2)
- FAM149B1 (family with sequence similarity 149 member B1)
- HYMAI (hydatidiform mole associated and imprinted)
- MAPRE3 (microtubule associated protein RP/EB family member 3)
- ADCYAP1 (adenylate cyclase activating polypeptide 1)
- CACNG5 (calcium voltage-gated channel auxiliary subunit gamma 5)
- BATF (basic leucine zipper ATF-like transcription factor)
- CAPG (capping actin protein, gelsolin like)
- AKR1B1 (aldo-keto reductase family 1 member B)
- CD44 (CD44 molecule (IN blood group))
- NAXD (NAD(P)HX dehydratase)
- THAP11 (THAP domain containing 11)
- TCERG1 (transcription elongation regulator 1)
- CCR9 (C-C motif chemokine receptor 9)
- SIRT3 (sirtuin 3)
- P4HA2 (prolyl 4-hydroxylase subunit alpha 2)
- FGF5 (fibroblast growth factor 5)
- PAGR1 (PAXIP1 associated glutamate rich protein 1)
- CST8 (cystatin 8)
- REEP4 (receptor accessory protein 4)
- COL1A1 (collagen type I alpha 1 chain)
- RAP2A (RAP2A, member of RAS oncogene family)
- AMDHD2 (amidohydrolase domain containing 2)
- H4C4 (H4 clustered histone 4)
- UTP14A (UTP14A small subunit processome component)
- ACTG1 (actin gamma 1)
- ATP2C1 (ATPase secretory pathway Ca2+ transporting 1)
- CEP76 (centrosomal protein 76)
- VWA7 (von Willebrand factor A domain containing 7)
- CCND2 (cyclin D2)
- ENDOU (endonuclease, poly(U) specific)
- BAP1 (BRCA1 associated deubiquitinase 1)
- ARHGEF3 (Rho guanine nucleotide exchange factor 3)
- REG1CP (regenerating family member 1 gamma, pseudogene)
- FRZB (frizzled related protein)
- GPR22 (G protein-coupled receptor 22)
- DUSP5 (dual specificity phosphatase 5)
- HNRNPAB (heterogeneous nuclear ribonucleoprotein A/B)
- HDAC6 (histone deacetylase 6)
- PMVK (phosphomevalonate kinase)
- PAX4 (paired box 4)
- IVNS1ABP (influenza virus NS1A binding protein)
- CDKN1C (cyclin dependent kinase inhibitor 1C)
- GLP2R (glucagon like peptide 2 receptor)
- HOMER2 (homer scaffold protein 2)
- HSP90B1 (heat shock protein 90 beta family member 1)
- TAF4 (TATA-box binding protein associated factor 4)
- UBE2C (ubiquitin conjugating enzyme E2 C)
- NR0B2 (nuclear receptor subfamily 0 group B member 2)
- COL8A2 (collagen type VIII alpha 2 chain)
- PTK2B (protein tyrosine kinase 2 beta)
- MAN2B1 (mannosidase alpha class 2B member 1)
- ARL6IP1 (ARL6 interacting reticulophagy regulator 1)
- ASRGL1 (asparaginase and isoaspartyl peptidase 1)
- GNG5 (G protein subunit gamma 5)
- CCDC59 (coiled-coil domain containing 59)
- CEP68 (centrosomal protein 68)
- UBQLN2 (ubiquilin 2)
- ATP11A (ATPase phospholipid transporting 11A)
- REEP5 (receptor accessory protein 5)
- NOTCH1 (notch receptor 1)
- SOX11 (SRY-box transcription factor 11)

Down-regulated or lower (62):
ABHD5 ACAT1 ACOT7 ADK API5 APMAP ASGR1 BBIP1 CASKIN2 CCL22 CDC14B CDK16 COPB2 COX7A2 CYLD DAXX DDX19A DDX27 DKFZP434A062 EGFR ENPP1 ETV5 EYA2 GP2 GPR25
H2BC8 HGF HLA-DMA HLA-DRA HOXA6 HPCAL4 HROB ID4 IDH2 JMJD7 KATNA1 KAZALD1 KCNA3 KIF22 LHCGR LINC01565 OGDH PCM1 POP4 PPP1R17 PPP2R5D PRKCI PRR5 PSMB10 PTK2
PVALB PVR RPN1 RTN2 SEC63 SNHG20 STAT5B SUGCT TFB2M TMEM230 USP6NL ZZEF1
